# PPOX

Organism: Homo sapiens
Source: Harmonizome dataset CM4AI KOLF21J CRISPRi Gene Perturbation Atlas
Set type: gene perturbation
Association: gene-gene perturbation associations by differential expression of gene A following perturbation of gene B
Measurement: gene expression by RNA-seq

protoporphyrinogen oxidase. This gene encodes the penultimate enzyme of heme biosynthesis, which catalyzes the 6-electron oxidation of protoporphyrinogen IX to form protoporphyrin IX. Mutations in this gene cause variegate porphyria, an autosomal dominant disorder of heme metabolism resulting from a deficiency in protoporphyrinogen oxidase, an enzyme located on the inner mitochondrial membrane. Alternatively spliced transcript variants encoding the same protein have been identified. [provided by RefSeq, Jul 2008] (NCBI Entrez Gene Database, 5498)

Increased expression (222):
GJA5, SLC30A4, SNTB1, TAL2, MYOM3, GUCY2F, TMEM217, GNG13, S100A1, LARP4, OLFM4, XCL1, MBD3L1, EGFLAM, SLC6A3, ZNF492, DUXB, IGFL3, DNASE1L2, MYBPC3, DUSP15, MTTP, MISP, RHO, RBFOX2,
SPDEF, NPR3, MEIG1, PASD1, LOXL4, AOC1, FOXG1, IL33, TECTB, TIE1, SPAG6, TAS2R13, PTGS1, PTGS2, GYS2, MYL7, THEMIS, NDP, EVPL, IL18R1, IL37, SCPPPQ1, MAGIX, GATA6, KL,
STAC2, LRRN4CL, LTF, MOV10L1, ABCB11, LRRC73, TTR, TCERG1L, TRPC7, AGA-DT, LOC124903233, DEFB131A, ALKAL1, VXN, MSANTD5, CFAP119, H1-6, ERVW-1, MTMR11, RGS22, CD79A, SCN10A, THPO, MAGEB1, TMEM98,
LIPK, ISM2, SPDYE6, ARHGDIB, C10orf67, IL6, AWAT1, TACR2, SBSN, CCR4, CCR3, EXOC3L1, LENG1, PIWIL3, FAM186B, PGD, HNF4A, TREH, GTF2A1L, CST7, CEBPA, LCT, EDN3, RFX5, IGFBP1,
GLYATL3, HK3, NPPA, PCDHGB2, VAX2, SLCO2B1, ITGAX, FGR, FCRLB, S100A14, PIH1D2, TAF7L, TTC9B, CCDC185, CER1, SERINC4, CALHM1, MKRN3, P2RX1, IL21R, KLHL41, SIAH3, HSPA1L, GCOM1, CTAGE9,
PLA1A, CLRN1, GDPD3, MBOAT4, ANGPTL6, FUT6, MT1B, STARD5, OR11G2, GCM2, TRPM3, ABCA4, DRC7, CIB4, SYT8, GJC2, AMDHD1, PPP1R3G, PTCH2, ADAM29, SLC36A3, ADGRF4, ETV3L, SLC7A4, SLC38A3,
PHOSPHO1, RBBP8NL, TSPAN32, FOSB, LY6G6D, DBX2, PTGDR, TBC1D26, IGIP, PRAM1, MSMP, ABCA10, CYBRD1, LONRF2, CD86, PCDH12, DLX4, HSPB6, EFNA4, PYDC1, RAD52, GAMT, AKAP9, COL4A2, PMFBP1,
MITD1, GOLGA6L7, PTK6, SRP54, CISH, SERF2, TMED4, SPSB1, ZNG1C, DYNC2I2, EIF2B1, LYAR, UBE2G1, HSD11B2, ARFRP1, STX12, TENT5A, ZSCAN21, NPY1R, STX6, STK39, TSLIG2, MED1, COQ10B, MED11,
KIAA0232, UROD, B4GALT1, EDNRA, NFIB, TJP3, ZNF22, BRD3OS, EBPL, ZNF550, TONSL, RNASEH2A, HIGD1A, MFN1, LPAR3, RSKR, HLA-E, ATXN7L3B, SLCO1A2, ACOT11, TINAGL1, GUCY1A2

Decreased expression (118):
- MUSK (muscle associated receptor tyrosine kinase)
- PPP1R3C (protein phosphatase 1 regulatory subunit 3C)
- ACAN (aggrecan)
- LOC390937
- XYLT1 (xylosyltransferase 1)
- PTPRB (protein tyrosine phosphatase receptor type B)
- SERTAD3 (SERTA domain containing 3)
- MMP3 (matrix metallopeptidase 3)
- SH3RF2 (SH3 domain containing ring finger 2)
- COL6A3 (collagen type VI alpha 3 chain)
- CCDC92 (coiled-coil domain containing 92)
- CPO (carboxypeptidase O)
- SSUH2 (ssu-2 homolog)
- PDE1B (phosphodiesterase 1B)
- MST1R (macrophage stimulating 1 receptor)
- ZNF597 (zinc finger protein 597)
- ASPG (asparaginase)
- TNFSF13 (TNF superfamily member 13)
- ADAMTSL2 (ADAMTS like 2)
- CD151 (CD151 molecule (Raph blood group))
- CD164L2 (CD164 molecule like 2)
- CD68 (CD68 molecule)
- SLC46A2 (solute carrier family 46 member 2)
- CCDC38 (coiled-coil domain containing 38)
- COL15A1 (collagen type XV alpha 1 chain)
- SLC16A6 (solute carrier family 16 member 6)
- FAM167B (family with sequence similarity 167 member B)
- RHOV (ras homolog family member V)
- TBX22 (T-box transcription factor 22)
- EBF3 (EBF transcription factor 3)
- GRID1 (glutamate ionotropic receptor delta type subunit 1)
- FYB2 (FYN binding protein 2)
- TCTA (T cell leukemia translocation altered)
- GLRB (glycine receptor beta)
- GBX2 (gastrulation brain homeobox 2)
- AMN (amnion associated transmembrane protein)
- JAML (junction adhesion molecule like)
- INPP1 (inositol polyphosphate-1-phosphatase)
- SCD5 (stearoyl-CoA desaturase 5)
- PLA2G2A (phospholipase A2 group IIA)
- FOXN4 (forkhead box N4)
- RANBP3L (RAN binding protein 3 like)
- DUSP13B (dual specificity phosphatase 13B)
- METTL6 (methyltransferase 6, tRNA N3-cytidine)
- FAM240C (family with sequence similarity 240 member C)
- DGCR6 (DiGeorge syndrome critical region gene 6)
- RTBDN (retbindin)
- PARVG (parvin gamma)
- KCND3 (potassium voltage-gated channel subfamily D member 3)
- RIN3 (Ras and Rab interactor 3)
- BDKRB2 (bradykinin receptor B2)
- CDH15 (cadherin 15)
- ARHGAP35 (Rho GTPase activating protein 35)
- WNT3A (Wnt family member 3A)
- CORO1A (coronin 1A)
- ZNF841 (zinc finger protein 841)
- C1orf74 (chromosome 1 open reading frame 74)
- CRTC2 (CREB regulated transcription coactivator 2)
- CCDC39 (coiled-coil domain 39 molecular ruler complex subunit)
- BEND4 (BEN domain containing 4)
- DUS1L (dihydrouridine synthase 1 like)
- C12orf76 (chromosome 12 open reading frame 76)
- RBBP6 (RB binding protein 6, ubiquitin ligase)
- PMVK (phosphomevalonate kinase)
- EID3 (EP300 interacting inhibitor of differentiation 3)
- ZNF511 (zinc finger protein 511)
- ARHGEF17 (Rho guanine nucleotide exchange factor 17)
- SLC25A4 (solute carrier family 25 member 4)
- ERCC1 (ERCC excision repair 1, endonuclease non-catalytic subunit)
- RIF1 (replication timing regulatory factor 1)
- TTC7A (tetratricopeptide repeat domain 7A)
- GLIS3 (GLIS family zinc finger 3)
- G3BP2 (G3BP stress granule assembly factor 2)
- RCE1 (Ras converting CAAX endopeptidase 1)
- UBAP1L (ubiquitin associated protein 1 like)
- PUM1 (pumilio RNA binding family member 1)
- CD46 (CD46 molecule)
- NAB1 (NGFI-A binding protein 1)
- BAIAP2L1 (BAR/IMD domain containing adaptor protein 2 like 1)
- BBX (BBX high mobility group box domain containing)
- ZNF506 (zinc finger protein 506)
- DPP4 (dipeptidyl peptidase 4)
- ZNF593 (zinc finger protein 593)
- BBOF1 (basal body orientation factor 1)
- PHACTR1 (phosphatase and actin regulator 1)
- MOXD1 (monooxygenase DBH like 1)
- FASN (fatty acid synthase)
- MROH6 (maestro heat like repeat family member 6)
- PWWP3B (PWWP domain containing 3B)
- SPATA32 (spermatogenesis associated 32)
- COL6A6 (collagen type VI alpha 6 chain)
- COX5B (cytochrome c oxidase subunit 5B)
- MTMR10 (myotubularin related protein 10)
- RELT (RELT TNF receptor)
- OTUB2 (OTU deubiquitinase, ubiquitin aldehyde binding 2)
- KCNA3 (potassium voltage-gated channel subfamily A member 3)
- BTBD6 (BTB domain containing 6)
- IDNK (IDNK gluconokinase)
- ADGRF3 (adhesion G protein-coupled receptor F3)
- DNAH11 (dynein axonemal heavy chain 11)
- CACNG8 (calcium voltage-gated channel auxiliary subunit gamma 8)
- ITGA4 (integrin subunit alpha 4)
- PROSER2 (proline and serine rich 2)
- PPP4R1 (protein phosphatase 4 regulatory subunit 1)
- PGM3 (phosphoglucomutase 3)
- CCDC59 (coiled-coil domain containing 59)
- PTPRS (protein tyrosine phosphatase receptor type S)
- SLC8A1 (solute carrier family 8 member A1)
- WARS2 (tryptophanyl tRNA synthetase 2, mitochondrial)
- SLC7A8 (solute carrier family 7 member 8)
- SELENOV (selenoprotein V)
- ZBTB4 (zinc finger and BTB domain containing 4)
- ZNF43 (zinc finger protein 43)
- RBM10 (RNA binding motif protein 10)
- MARCHF8 (membrane associated ring-CH-type finger 8)
- GPSM1 (G protein signaling modulator 1)
- MGRN1 (mahogunin ring finger 1)
- ZNRF2 (zinc and ring finger 2)
